Set: CPC009 A549 24H-BRD-K71142328-10.0
Species: Homo sapiens
Database: Enrichr library LINCS L1000 Chem Pert
Set type: genes differentially expressed after treatment with a drug or compound
Resource: https://clue.io/

Up-regulated or higher (74):
- INVS (inversin)
- ARF6 (ARF GTPase 6)
- ZSCAN18 (zinc finger and SCAN domain containing 18)
- NQO2 (N-ribosyldihydronicotinamide:quinone dehydrogenase 2)
- SLC38A7 (solute carrier family 38 member 7)
- MDN1 (midasin AAA ATPase 1)
- ITGA2B (integrin subunit alpha 2b)
- IL16 (interleukin 16)
- FN1 (fibronectin 1)
- ZNHIT2 (zinc finger HIT-type containing 2)
- AKIRIN2-AS1
- CRHR2 (corticotropin releasing hormone receptor 2)
- ITM2B (integral membrane protein 2B)
- ZNHIT6 (zinc finger HIT-type containing 6)
- IMPG2 (interphotoreceptor matrix proteoglycan 2)
- VCL (vinculin)
- SRC (SRC proto-oncogene, non-receptor tyrosine kinase)
- ZWILCH (zwilch kinetochore protein)
- IMPG1 (interphotoreceptor matrix proteoglycan 1)
- CHML (CHM like Rab escort protein)
- PPP1R26 (protein phosphatase 1 regulatory subunit 26)
- IDE (insulin degrading enzyme)
- HINT1 (histidine triad nucleotide binding protein 1)
- BLNK (B cell linker)
- HESX1 (HESX homeobox 1)
- ATN1 (atrophin 1)
- RNF34 (ring finger protein 34)
- CDC14B (cell division cycle 14B)
- ADRA1A (adrenoceptor alpha 1A)
- RPAIN (RPA interacting protein)
- CCNC (cyclin C)
- GNL3L (G protein nucleolar 3 like)
- IGFALS (insulin like growth factor binding protein acid labile subunit)
- IDS (iduronate 2-sulfatase)
- IFT81 (intraflagellar transport 81)
- KIF14 (kinesin family member 14)
- FPGS (folylpolyglutamate synthase)
- BLOC1S1 (biogenesis of lysosomal organelles complex 1 subunit 1)
- RFX1 (regulatory factor X1)
- KNL1 (kinetochore scaffold 1)
- KIRREL1 (kirre like nephrin family adhesion molecule 1)
- KBTBD11 (kelch repeat and BTB domain containing 11)
- EEF1E1 (eukaryotic translation elongation factor 1 epsilon 1)
- PRX (periaxin)
- FAM50A (family with sequence similarity 50 member A)
- ANK2 (ankyrin 2)
- COCH (cochlin)
- ATG12 (autophagy related 12)
- CYP1A2 (cytochrome P450 family 1 subfamily A member 2)
- BNIP3 (BCL2 interacting protein 3)
- TAF7L (TATA-box binding protein associated factor 7 like)
- VIPAS39 (VPS33B interacting protein, apical-basolateral polarity regulator, spe-39 homolog)
- FAM234B (family with sequence similarity 234 member B)
- ABHD6 (abhydrolase domain containing 6, acylglycerol lipase)
- GNG5 (G protein subunit gamma 5)
- RTN3 (reticulon 3)
- POU3F2 (POU class 3 homeobox 2)
- IGF2R (insulin like growth factor 2 receptor)
- ULK2 (unc-51 like autophagy activating kinase 2)
- FGA (fibrinogen alpha chain)
- CLCNKB (chloride voltage-gated channel Kb)
- IQCH (IQ motif containing H)
- ADAP1 (ArfGAP with dual PH domains 1)
- CASP6 (caspase 6)
- PPP1R12B (protein phosphatase 1 regulatory subunit 12B)
- HBB (hemoglobin subunit beta)
- CETN3 (centrin 3)
- CD68 (CD68 molecule)
- ARHGAP33 (Rho GTPase activating protein 33)
- CBR3 (carbonyl reductase 3)
- EZR (ezrin)
- CD27 (CD27 molecule)
- PATJ (PATJ crumbs cell polarity complex component)
- CHCHD7 (coiled-coil-helix-coiled-coil-helix domain containing 7)

Down-regulated or lower (114):
ADGRB1, FEZ2, ABHD6, BRD3OS, EPOR, DYNLL1, RAC2, SATB1, PROM1, PLEKHJ1, BLCAP, SLC37A4, ELAVL1, PSME3IP1, PGRMC1, MAPKAPK5, ZNF586, RARB, AMOT, CAPZB, CYB561, ADO, ADSS2, RAB3GAP1, BOP1,
RXYLT1, ARL3, CUL4B, IVD, DDR2, PUM2, CLSTN1, CD1B, CYP2R1, ATP6V0A2, CD1A, CCL5, NFE2L2, F7, DPYD, CCNL1, ETS2, GART, ACRV1, FGFR2, CALCB, ATF4, FAM184A, BIRC3, APPBP2,
CDK1, FSTL3, PPIL2, CORO1A, REX1BD, PRKAR1B, FRZB, EWSR1, GTSE1, HCG4B, KHDC4, RBM15B, HFE, ACAP1, KIF20A, COPZ2, CASP3, PRB1, INPP1, TATDN2, DUSP4, APOE, EHMT1, ERLIN1, TM4SF1,
DDAH2, ARIH1, EXT2, PSME2, NPBWR2, NPRL2, LMX1B, TMEM109, CDHR1, CLDN18, ADM, ACOX1, TPD52L2, BTD, BCL10, ATXN2L, HLTF, PVR, CHN2, TEAD3, HNRNPH2, PMPCA, DCAF8, PLA2G4A, ERAP1,
LAMA3, DSCR4, CYB5B, JMJD7, ATF7IP, DPT, ABCG1, MAMLD1, PRKAR1A, MAPKBP1, BCAN, COPS8, C6orf47, GFI1B
